Organism: Mus musculus (genes given as human orthologs)
Source: ChEA3 benchmark signatures
Content: genes that go up after a single transcription factor is knocked out, knocked down or overexpressed (GEO study)

Genes (258):
SLC35F2, DOCK7, RTN4RL2, BAG3, TES, GSN, AIM2, CPEB2, EPHA2, LIFR, FOXF2, AGPAT4, ZHX2, GPAT2, GVINP1, POGLUT1, UBQLN2, SPIB, TDRKH, RBMS3, PALM, FRMD4B, ITGA6, VRTN, HAAO,
PLOD2, PDE5A, ARMCX3, RPLP2, PLSCR4, RASGRP1, SEMA5B, SP100, PTTG1, ATP2A3, CLCF1, LHFPL2, UTY, CBR1, MGST1, DAP, GTF2IRD1, AKIP1, FHL1, XYLB, SMIM24, RPGR, TUBB6, BAMBI, NAGA,
CUL7, VAT1L, SLC29A3, SLC15A2, AHCYL2, CD36, MDFI, ENPEP, CORO2A, PHKA1, RNF130, APOBEC1, ST3GAL5, FGL2, CD74, SSC5D, THBD, CDK6, SLC18B1, PEPD, DCXR, PSRC1, ABCC1, BTBD2, CYFIP2,
TSC22D1, RIMKLA, MAP2, CD72, PJA1, OPHN1, CHD3, RGS1, STARD10, FXYD5, PADI2, OTUB2, EIF5A2, NSUN3, GLDC, RIPK3, CTSE, CDKN1A, EXT1, PTGIR, LPXN, PHLDA3, NEDD4L, IFITM3, ATXN1,
PLSCR1, MMP14, PRDM5, ADGRE5, FYRD1, CEP70, GLMP, KDM5D, DDX3Y, MIR675, ENG, FUOM, IL2RA, FCGR3A, GRB7, ATOX1, ACKR2, RAB32, OGFRL1, ARHGAP42, PLEKHA8, IFITM1, TPH1, ADSS1, IPO4,
TCEAL9, NPEPL1, PLEKHB2, SYDE1, SLC17A8, VKORC1, NETO2, RPS6KC1, PER2, EMID1, SPTBN1, B3GALT5, GCNT1, TMBIM4, BEX3, RETREG1, BCHE, SLC25A53, RGS16, SPP1, NQO1, HK1, MYL4, LGR4, DNAJC6,
CDKN2A, IFNA16, ARID5B, TSPAN12, MICALL2, GNAI1, CPNE3, ZFHX3, CHAMP1, TUBB3, SDC1, RAI14, TSPAN4, SLC22A15, ITPK1, SLC39A11, PRKCG, GCM2, ICOSLG, LMO7, LCK, RHOBTB3, FADS3, CMTM8, DOCK8,
ITGA9, FADS2, PLXNA2, EGLN3, CARD11, LDLRAD4, SBK1, SEMA7A, KCTD15, CLGN, GRAMD2B, PTK2B, JUN, GIMAP3P, PIPOX, SLC49A4, SLC14A1, E2F6, LAPTM5, CYB5A, CHPT1, H19, EMB, SLC47A2, GNG12,
TNFRSF10B, GPR132, MTMR10, SLC27A1, PLXND1, TMEM63A, PTPN21, CD19, PTPN22, LDAF1, ST3GAL4, LCP2, DHRS3, UNC13D, ZC3H12D, SEMA3A, CEP170B, IGSF5, POMGNT2, TMEM108, IGFBP4, RMDN1, S100A1, TMEM41A, HMGA1,
ACO1, FSTL1, GAPT, RASSF4, NR1I4, RPRM, CCR7, TUBA8, BMF, RAB39B, CHST11, RADIL, MFSD2A, GOLM1, IGF2R, PDLIM1, TMC7, LIMK1, MC1R, CPNE2, DECR1, RGS10, FGD2, HMOX1, DTX4,
CKAP4, FNDC3A, APBA1, PPP2R3A, HEXA, KSR1, TBC1D9B, TTC39C

Experiment: JUN KO MOUSE GSE27028 CREEDSID GENE 1516 UP
